RPS6KA2
Homo sapiens, Enrichr library LINCS L1000 CRISPR KO Consensus Sigs

Set type: genes differentially expressed after knockdown, knockout, mutation or overexpression of the named gene
Resource: https://maayanlab.cloud/sigcom-lincs/#/Download

Up-regulated or higher (248):
ABCA8, ACOX2, ADAMDEC1, ADARB1, ADGRF5, ADGRG2, ADIRF, ADRB2, AGR2, AHR, AIMP2, AKAP7, AKT3, ALOX15B, AMT, ANPEP, APLP2, AQP3, ARG2, BST2, C2CD2, CA4, CALD1, CANT1, CAST,
CCDC92, CCL19, CCNB1, CCNB2, CCNF, CD177, CD320, CD36, CDC42EP3, CDC42EP4, CDC45, CDC7, CENPF, CENPU, CES3, CHGB, CHN1, CLCA1, CNTNAP2, COBLL1, COL4A1, COL4A2, CPM, CRYBG1, CST3,
CSTA, CTBP1, CTSH, CWH43, CXADR, CXCR4, CYP4B1, DAAM1, DACT1, DDX42, DDX60, DEGS1, DHDDS, DHFR, DHRS11, DLC1, DMD, DPP4, DPYSL3, DTL, EIF2AK1, ENC1, ENDOD1, EPHA4, ERAP2,
EXPH5, EXT1, FEN1, FGF13, FGFR3, FILIP1L, FOXM1, FSCN1, GALNT6, GCG, GDF15, GGT1, GINS1, GINS2, GMPR, GPD1L, GSTZ1, HELLS, HERC6, HEY1, HLA-DPA1, HMGB2, HMGN1, HOXD1, HPRT1,
HS2ST1, HSPA1A, HSPA6, HSPB1, HSPH1, HTATIP2, ID2, IFI16, IFI27, IFI44, IFI44L, IFI6, IFIT1, IL13RA1, IRF8, ITGA7, KCTD12, KRT18, KRT5, LAMB1, LAMP3, LAMP5, LGALS2, LGALS3, LGALS3BP,
LHFPL2, LIMCH1, LIMS1, LSM5, LXN, LY6E, LY86, LYN, MAFB, MALL, MAPK1IP1L, MBOAT7, MCAM, MCM2, MCM6, MFHAS1, MIOS, MMP9, MOCOS, MOK, MPZL2, MT1E, MT1F, MT1G, MT1M,
MT2A, MX1, MX2, NAAA, NBL1, NCAPD3, NCKAP1, NDNF, NDRG1, NEFH, NEMP1, NETO2, NPY, NR2F2, NR4A1, NVL, OAS1, OAS2, OPHN1, OSBPL10, PAN2, PARM1, PARP12, PASK, PDGFA,
PDLIM5, PKP1, PLEK2, PNMA1, POLE2, PRKD3, PRSS21, PTGDS, PTK2, PTPRM, PTPRN2, QPCT, RAB21, RAB3B, REG3A, RFC3, RFC4, RFC5, RGS4, RHOBTB3, RNASE1, RNASE6, RNPS1, RPA3, S100A10,
S100A6, S100A8, SERPINA1, SERPINF1, SERPINH1, SFN, SFTPC, SHROOM2, SLC20A1, SLC25A37, SLC25A4, SLC25A46, SLC26A2, SLC30A1, SLC37A4, SLC39A4, SNRPD1, SPAG16, SPARCL1, SPIB, SPINK2, SRGN, STK17A, TACSTD2, TBC1D9,
TCTA, TGFBI, TGFBR2, TMEM131L, TMEM158, TMEM260, TMPRSS2, TNFAIP3, TNNT1, TOM1L1, TPSAB1, TPSB2, TRIM22, TSPAN13, TUBB2A, TUBB6, USP13, WLS, ZFC3H1, ZNF12, ZNF185, ZNF274, ZWINT

Down-regulated or lower (246):
CLEC2B, F5, SLC24A3, RHOBTB1, NDUFS1, CXCL5, GPX2, SCRG1, SLC2A10, SH3BP4, OLFML2B, DCN, JAM2, JCHAIN, SOD2, STK38, AGTPBP1, AKR1C3, RMND1, EREG, KRT7, GAPDH, IRAK3, DDAH2, MXRA5,
LMO4, DHRS3, CD55, FOXG1, CIAO3, IL33R, DCHS1, BMP2, PROM1, SNCAIP, RBM39, CLIP2, OXTR, BUD31, CXCL3, RPS6KA1, SCAND1, SUPV3L1, DDAH1, SOX9, SLPI, AKR1B10, TBL2, REEP5, FBN2,
RAB4A, CXCL12, ABAT, GCH1, APOD, PXDN, PLPP2, TPD52L1, NTS, RCAN1, METRN, PBX1, WTAP, BPGM, FRS2, ZNHIT1, LBP, GLUL, CA12, SOCS2, ZNF423, TRAM1, SULF1, FGG, PLEKHM1,
ASPN, GC, MYL9, DIP2C, BAX, ADD3, CD81, CHPT1, SSR2, SPINK1, CALB1, WASHC4, HSPA2, AGT, AUTS2, NOSIP, TESK1, CLEC11A, IFITM2, PTN, EVL, ELN, ANXA3, KCNE4, HAL,
ZNF711, BCAT1, CHN2, ARMCX3, DRAP1, MAGED2, PLEKHB1, CHAC1, GNB2, FIS1, PRPF4, GAB2, HPGD, PLCB4, LGALS4, DNAJB9, CYFIP2, EGFL6, HACD3, UGT2B28, QKI, HEBP2, DBN1, TBC1D31, FGB,
IL18R1, DYNLRB1, ADAM10, EIF2S3, SLC19A2, PIP, ARHGEF3, YBX3, NEBL, VPREB1, DOCK2, BAG1, RORA, CRY1, FBLN2, SLC4A4, TAF9B, NQO2, TBCB, CYP4F3, GPM6A, TAC1, ERBB4, UGDH, NRIP1,
PMM2, GPX4, GPI, AUH, REV3L, GZMB, GLA, RUNX1, ACAT2, PELI2, CPA3, NPRL2, CAPNS1, INHBE, CAMK2N1, PPIB, ADGRG6, AKAP12, NTRK2, CP, GMDS, ERBB2, COL9A3, MSRA, BCL2L1,
FLI1, LILRA2, TBL1X, FKBP11, HOMER1, TFF2, KRT23, CYP1B1, ALDOB, GREM1, CFH, HOXA5, ANXA6, FBLN5, PSG5, HP, CCN2, CLPX, ARG1, DERA, EPS8L2, GSTM3, ALCAM, VTCN1, MAPK13,
ACTA2, PTPRK, CPNE1, ACTG2, FOXO4, GZMA, TM6SF1, NKG7, SLC39A14, FABP4, PWP1, TPBG, RRBP1, TECR, RFC2, GRP, ANXA10, GZMH, JUP, RBP4, CA2, SERPING1, EVA1B, S100P, SREBF1,
SERPINB9, TBP, ARHGAP32, PIPOX, PFDN4, PTGER3, CDK19, ZBTB35, PMP2, DYNLT1, MUC5AC, CD44, PDCD4, G3BP1, FGA, HMGN3, LRRN3, CLNS1A, PI3, AMPH, TM4SF4
